Up-regulated Genes In Corrected NPCs Vs HD NPCs GSE93767
Homo sapiens, Enrichr library HDSigDB Human 2021

Study: GSE93767
Set type: gene signatures collected for Huntington's disease research
Resource: https://www.hdinhd.org/

Genes (9):
- NEK11 (NIMA related kinase 11)
- P4HTM (prolyl 4-hydroxylase, transmembrane)
- SLITRK4 (SLIT and NTRK like family member 4)
- SLITRK2 (SLIT and NTRK like family member 2)
- ALX1 (ALX homeobox 1)
- GABRA5 (gamma-aminobutyric acid type A receptor subunit alpha5)
- APOE (apolipoprotein E)
- BEGAIN (brain enriched guanylate kinase associated)
- ADGRB3 (adhesion G protein-coupled receptor B3)
